Gene list: LJP005 SKBR3 24H-neratinib-1.11
Species: Homo sapiens
Database: Enrichr library LINCS L1000 Chem Pert
Set type: genes differentially expressed after treatment with a drug or compound
Resource: https://clue.io/

Up-regulated or higher (43):
- ACKR3 (atypical chemokine receptor 3)
- CCDC92 (coiled-coil domain containing 92)
- CFD (complement factor D)
- CST1 (cystatin SN)
- DDIT4 (DNA damage inducible transcript 4)
- DMBT1 (deleted in malignant brain tumors 1)
- EIF2S3 (eukaryotic translation initiation factor 2 subunit gamma)
- EIF4EBP1 (eukaryotic translation initiation factor 4E binding protein 1)
- FGF13 (fibroblast growth factor 13)
- FLOT1 (flotillin 1)
- FXYD3 (FXYD domain containing ion transport regulator 3)
- GLUL (glutamate-ammonia ligase)
- GSE1 (Gse1 coiled-coil protein)
- H2BC12 (H2B clustered histone 12)
- HADHA (hydroxyacyl-CoA dehydrogenase trifunctional multienzyme complex subunit alpha)
- HEY1 (hes related family bHLH transcription factor with YRPW motif 1)
- IFITM1 (interferon induced transmembrane protein 1)
- IGFBP5 (insulin like growth factor binding protein 5)
- KCNJ2 (potassium inwardly rectifying channel subfamily J member 2)
- KCNMA1 (potassium calcium-activated channel subfamily M alpha 1)
- LOC100272216
- MME (membrane metalloendopeptidase)
- MVP (major vault protein)
- N4BP2L1 (NEDD4 binding protein 2 like 1)
- NPIPB3 (nuclear pore complex interacting protein family member B3)
- NRN1 (neuritin 1)
- PGAP3 (post-GPI attachment to proteins phospholipase 3)
- PHGDH (phosphoglycerate dehydrogenase)
- PLCB4 (phospholipase C beta 4)
- PPFIBP2 (PPFIB scaffold protein 2)
- RNASE4 (ribonuclease A family member 4)
- SAT1 (spermidine/spermine N1-acetyltransferase 1)
- SCGB2A1 (secretoglobin family 2A member 1)
- SERPINA1 (serpin family A member 1)
- SLC35A3 (solute carrier family 35 member A3)
- SNHG32 (small nucleolar RNA host gene 32)
- SPDEF (SAM pointed domain containing ETS transcription factor)
- TLE1 (TLE family member 1, transcriptional corepressor)
- TNFSF4 (TNF superfamily member 4)
- TSC22D1 (TSC22 domain family member 1)
- TSC22D3 (TSC22 domain family member 3)
- TTC17 (tetratricopeptide repeat domain 17)
- TXNIP (thioredoxin interacting protein)

Down-regulated or lower (73):
- ABAT (4-aminobutyrate aminotransferase)
- AK1 (adenylate kinase 1)
- ALDH7A1 (aldehyde dehydrogenase 7 family member A1)
- ATAD2 (ATPase family AAA domain containing 2)
- BIRC5 (baculoviral IAP repeat containing 5)
- C1orf116 (chromosome 1 open reading frame 116)
- CCL2 (C-C motif chemokine ligand 2)
- CCN1 (cellular communication network factor 1)
- CCN2 (cellular communication network factor 2)
- CCNA2 (cyclin A2)
- CCND2 (cyclin D2)
- CCNE2 (cyclin E2)
- CDC25A (cell division cycle 25A)
- CDC42 (cell division cycle 42)
- CDC6 (cell division cycle 6)
- CDK1 (cyclin dependent kinase 1)
- CENPU (centromere protein U)
- CKS2 (CDC28 protein kinase regulatory subunit 2)
- CXCL1 (C-X-C motif chemokine ligand 1)
- CXCL13 (C-X-C motif chemokine ligand 13)
- CXCL8 (C-X-C motif chemokine ligand 8)
- CYP1B1 (cytochrome P450 family 1 subfamily B member 1)
- DCN (decorin)
- DNAJC9 (DnaJ heat shock protein family (Hsp40) member C9)
- DNM1L (dynamin 1L)
- EBP (EBP cholestenol delta-isomerase)
- EIF5 (eukaryotic translation initiation factor 5)
- FGFR2 (fibroblast growth factor receptor 2)
- FN1 (fibronectin 1)
- GALNT3 (polypeptide N-acetylgalactosaminyltransferase 3)
- GFUS (GDP-L-fucose synthase)
- GINS2 (GINS complex subunit 2)
- GLIPR1 (GLI pathogenesis related 1)
- GPRC5A (G protein-coupled receptor class C group 5 member A)
- GPX3 (glutathione peroxidase 3)
- GRPEL1 (GrpE like 1, mitochondrial)
- HAT1 (histone acetyltransferase 1)
- HIGD1A (HIG1 hypoxia inducible domain family member 1A)
- HNRNPAB (heterogeneous nuclear ribonucleoprotein A/B)
- HPGD (15-hydroxyprostaglandin dehydrogenase)
- IDI1 (isopentenyl-diphosphate delta isomerase 1)
- KPNA2 (karyopherin subunit alpha 2)
- LMO3 (LIM domain only 3)
- LTF (lactotransferrin)
- LUM (lumican)
- MALL (mal, T cell differentiation protein like)
- MELK (maternal embryonic leucine zipper kinase)
- MIR22HG (MIR22 host gene)
- MKI67 (marker of proliferation Ki-67)
- MSMO1 (methylsterol monooxygenase 1)
- MYBL2 (MYB proto-oncogene like 2)
- NELL2 (neural EGFL like 2)
- NPY (neuropeptide Y)
- PARP2 (poly(ADP-ribose) polymerase 2)
- PLEK2 (pleckstrin 2)
- PLK1 (polo like kinase 1)
- POSTN (periostin)
- RPS11 (ribosomal protein S11)
- RRM2 (ribonucleotide reductase regulatory subunit M2)
- SDC2 (syndecan 2)
- SERPINE1 (serpin family E member 1)
- SFN (stratifin)
- SLC1A1 (solute carrier family 1 member 1)
- SMC4 (structural maintenance of chromosomes 4)
- SNRNP25 (small nuclear ribonucleoprotein U11/U12 subunit 25)
- TES (testin LIM domain protein)
- THBS1 (thrombospondin 1)
- TMEM97 (transmembrane protein 97)
- TPM1 (tropomyosin 1)
- TSPAN13 (tetraspanin 13)
- TUBA4A (tubulin alpha 4a)
- TXNDC9 (thioredoxin domain containing 9)
- YKT6 (YKT6 vesicular SNARE protein)
